# CPC006 NCIH508 6H-15-deoxy-?12,14-prostaglandin j2-10.0

Organism: Homo sapiens
Source: Enrichr library LINCS L1000 Chem Pert
Set type: genes differentially expressed after treatment with a drug or compound
Resource: https://clue.io/

Up-regulated or higher (97):
PVR NFX1 CD81 NR0B2 ITGA5 SMC1A PPWD1 ITGA6 HEBP1 CASKIN2 ADARB1 KIF22 DKFZP434A062 PPFIBP2 DEXI DICER1 ALDOB PHGDH RPAP1 KDM5B HSP90B1 ANP32E HAVCR1 NR4A1 ADRA1A
SEC63 ADCK2 ABCF2 ZNF10 DTNA ATOSB NR0B1 ITGA2B PTK2B IL21R ERGIC3 CTTN MSH6 CTNNAL1 CLTA POLB KAT8 CRY2 POLD4 ADCYAP1 BNC2 COL4A3 HLF HOMER2 AKTIP
EP300 NOX4 LOC100170939 CAPZA2 PNMA2 HLTF CDHR1 NR2E3 ATXN1 WASHC3 CLN3 OXSR1 DCAF11 NOC2L LOXL1 NREP MYLK HUS1 KATNA1 DTX2 RNF34 IL16 PVALB ANKRD12 METTL4
CEP97 SHTN1 NPHS1 IFT81 ASB4 PNLIPRP2 ADK ERLIN1 CALU RENBP LOC389906 B9D2 CIZ1 OSM KCND3 GZMK DTL CD74 BRAP ARHGEF16 SYNGR3 CD40

Down-regulated or lower (80):
- ADAMTS2 (ADAM metallopeptidase with thrombospondin type 1 motif 2)
- ADAMTS7 (ADAM metallopeptidase with thrombospondin type 1 motif 7)
- ADRB3 (adrenoceptor beta 3)
- AFF1 (ALF transcription elongation factor 1)
- AKR1C1 (aldo-keto reductase family 1 member C1)
- ALDH9A1 (aldehyde dehydrogenase 9 family member A1)
- ALMS1 (ALMS1 centrosome and basal body associated protein)
- ALOX5AP (arachidonate 5-lipoxygenase activating protein)
- ALX3 (ALX homeobox 3)
- ARHGAP35 (Rho GTPase activating protein 35)
- ARID3B (AT-rich interaction domain 3B)
- ARL2BP (ARF like GTPase 2 binding protein)
- ARMH3 (armadillo like helical domain containing 3)
- ASF1B (anti-silencing function 1B histone chaperone)
- ASGR2 (asialoglycoprotein receptor 2)
- ASMT (acetylserotonin O-methyltransferase)
- ATP6V0E1 (ATPase H+ transporting V0 subunit e1)
- ATP9A (ATPase phospholipid transporting 9A)
- ATRX (ATRX chromatin remodeler)
- B4GALT1 (beta-1,4-galactosyltransferase 1)
- BAD (BCL2 associated agonist of cell death)
- BCS1L (BCS1 ubiquinol-cytochrome c reductase complex chaperone)
- BFAR (bifunctional apoptosis regulator)
- BMP3 (bone morphogenetic protein 3)
- BMP7 (bone morphogenetic protein 7)
- BTF3 (basic transcription factor 3)
- CCDC25 (coiled-coil domain containing 25)
- CCR9 (C-C motif chemokine receptor 9)
- CD7 (CD7 molecule)
- CDC14B (cell division cycle 14B)
- CDK10 (cyclin dependent kinase 10)
- CEP83 (centrosomal protein 83)
- CFLAR (CASP8 and FADD like apoptosis regulator)
- CLEC1B (C-type lectin domain family 1 member B)
- COCH (cochlin)
- COPS7B (COP9 signalosome subunit 7B)
- COPS8 (COP9 signalosome subunit 8)
- CRLF2 (cytokine receptor like factor 2)
- CROCC (ciliary rootlet coiled-coil, rootletin)
- CYP2A7 (cytochrome P450 family 2 subfamily A member 7)
- DDB2 (damage specific DNA binding protein 2)
- DDX3X (DEAD-box helicase 3 X-linked)
- DENR (density regulated re-initiation and release factor)
- DUSP3 (dual specificity phosphatase 3)
- EFCAB11 (EF-hand calcium binding domain 11)
- EPAS1 (endothelial PAS domain protein 1)
- ERG (ETS transcription factor ERG)
- FAM149B1 (family with sequence similarity 149 member B1)
- FAM184A (family with sequence similarity 184 member A)
- GATA3 (GATA binding protein 3)
- GPR135 (G protein-coupled receptor 135)
- GPX3 (glutathione peroxidase 3)
- GRM5 (glutamate metabotropic receptor 5)
- HADHB (hydroxyacyl-CoA dehydrogenase trifunctional multienzyme complex subunit beta)
- HNRNPH2 (heterogeneous nuclear ribonucleoprotein H2)
- IKBKE (inhibitor of nuclear factor kappa B kinase subunit epsilon)
- ITGA8 (integrin subunit alpha 8)
- KAZALD1 (Kazal type serine peptidase inhibitor domain 1)
- KSR1 (kinase suppressor of ras 1)
- MAPKAPK2 (MAPK activated protein kinase 2)
- MFSD1 (major facilitator superfamily domain containing 1)
- MNAT1 (MNAT1 component of CDK activating kinase)
- NPRL2 (NPR2 like, GATOR1 complex subunit)
- NRF1 (nuclear respiratory factor 1)
- NRSN2 (neurensin 2)
- NRTN (neurturin)
- NTRK2 (neurotrophic receptor tyrosine kinase 2)
- NUS1P3 (NUS1 pseudogene 3)
- PDE4DIP (phosphodiesterase 4D interacting protein)
- RAI14 (retinoic acid induced 14)
- RECK (reversion inducing cysteine rich protein with kazal motifs)
- SBSPON (somatomedin B and thrombospondin type 1 domain containing)
- SLC38A6 (solute carrier family 38 member 6)
- SMNDC1 (survival motor neuron domain containing 1)
- SOX11 (SRY-box transcription factor 11)
- ZNF783 (zinc finger protein 783)
- ZNF79 (zinc finger protein 79)
- ZNHIT2 (zinc finger HIT-type containing 2)
- ZNHIT3 (zinc finger HIT-type containing 3)
- ZNHIT6 (zinc finger HIT-type containing 6)
